Organism: Mus musculus
Source: Enrichr library RNAseq Automatic GEO Signatures Mouse
Set type: genes differentially expressed between conditions of a GEO RNA-seq study

Up-regulated or higher (250):
Tmem131l, Tmem65, Washc5, Zfand5, Vangl1, Atp11a, Cenpb, Mgst2, Trio, mt-Nd6, Gstm1, Klhl22, Ppp3ca, Gm15459, Inpp1, Mbtps1, Mamdc2, Gpc6, Dpt, Tns1, Adarb1, S100a10, Zfp385a, mt-Cytb, Calcoco1,
Stard9, Gm28438, Cpe, mt-Nd4, Cav2, Arhgap31, Mmd, Islr, Psap, Ikbip, Grina, Tcf12, mt-Nd5, Colec12, Tasor, Gstp1, Ugt1a6b, Lrpprc, Pdxk, Wdr77, Renbp, Cstb, mt-Nd1, Otud7b, Pgd,
Wdr6, Ccl5, Mndal, Slc25a3, Zfp365, Mmp11, St7, Smarcc2, Jmjd1c, Mfsd1, Peli2, Pkd2, Fth1, 5031439G07Rik, Obsl1, Heatr3, Phex, Mtdh, Gsn, Ly6e, Mindy1, mt-Co2, Homer3, Fut8, Glis2,
Abcb1b, Sgpl1, Sqstm1, Tsc22d1, Eea1, Bclaf1, Thbs2, Nrep, Tgfb3, Ankrd13b, S100a4, Hspa8, Cx3cl1, Adamts14, Pip5k1c, Dpysl3, Sox9, Adamtsl5, Frmd4a, Myo5a, Mmp14, Gas7, Ppip5k2, Rbm3, Trim2,
Ptgfr, Plxna2, Arhgef3, Camk2d, Pttg1ip, Maged2, Tjp1, Rab7b, Nfat5, Ctnna1, Timp2, Ugt1a6a, Hmga1, Csrp2, Snx9, mt-Co3, Ahnak, Sms, Gpsm2, Cpt1a, Lrp11, Slc4a2, Vasn, Cmtm3, Reep3,
Gas1, mt-Atp6, Tbcd, Cav1, Snai2, Zeb2, Nrp1, Pdlim2, Mmp19, Micall1, Ptma, Dock7, Matn2, Lynx1, Uap1l1, Sertad4, Atp2b1, Abr, Gpc1, Sesn3, Fbxo32, Pdp1, Dynlt1b, Snx27, S100a6,
Fn1, Mmp2, Gchfr, Bmf, mt-Co1, Tenm4, Ank, Tanc2, Sned1, Anxa11, Plekhh2, Itgb7, Fam131b, Gstt3, Gsta4, Fech, Akap13, Dnajc7, Ccbe1, mt-Nd4l, Knop1, Rgmb, Mturn, Atp6ap2, Lamp1,
Gdf11, Cdc42ep1, Degs1, Vcan, Sema7a, Capg, Plin2, Tes, Kif13b, Maf, Cyb5r3, Ppp4r1, Sec63, Dhx9, Anxa1, Wwtr1, Hmga2, Clstn1, Clip3, Mxra8, Trps1, mt-Nd2, Sema5a, Lhfpl2, Psme4,
Antxr2, Gxylt2, Nucleolin, Stat6, Pcdhgc3, Slc35e3, Selenop, Pcmt1, Bcl2l11, Capn2, Gmps, Fam171b, Lrig1, Cp, Krcc1, Zfp703, Galnt1, Alcam, Ankrd44, Ltbp4, Sh3d19, Capza2, Tcim, Rai1, Ogn,
Chst11, Sh3pxd2b, ADSS, Sh3kbp1, Asap1, Epb41l1, Zcchc2, Rhou, Ahnak2, mt-Atp8, H3f3a, Chpf, Xrcc5, Map2k2, Dab2, Itm2b, Laptm4b, Kmt2e, Dgkd, Thbs3, Syne1, Arl4c, Vps26a, Galnt7, Hnrnpd

Down-regulated or lower (250):
0610030E20Rik, Acta2, Acvr1b, Adamts5, Adamts1, Adm, Adora2b, Ak4, Aldh18a1, Aldoa, Alkbh1, Amotl2, Ampd2, Ankrd1, Ap2a2, Apln, Aplp1, Arf5, Arhgap29, Asns, Atf4, Atg2b, Atp1a1, Atxn2l, Atxn7l1, B4galt5,
Bhlhe40, Bnip3, Bsg, C1galt1, Cacna1g, Calr, Calu, Cblb, Ccn1, Cct2, Cdr2, Cebpb, Cemip, Cers6, Chi3l1, Clic4, Col12a1, Col28a1, Col5a2, Cpne1, Cpox, Csnk2a1, Ctnnd1, Ctps1, Ctsz,
Dbp, Dcaf12, Ddah1, Ddx47, Dnaja3, Dynlrb1, Eef1g, Egfr, Egln1, Egln3, Eif2s2, Eno2, Ercc1, Ero1a, Evl, Fabp5, Fads1, Fads2, Fads3, Fam110c, Fam114a1, Fam162a, Fam234b, Fat1, Fbln2,
Flnc, Fntb, Frmd6, Frs2, Fst, Fstl1, Fzd4, Galnt18, Gapdh, Gars1, Gask1b, Gbf1, Gcnt2, Ggcx, Glipr2, Gm13394, Gm6166, Gm7336, Golt1b, Gpi1, Gtpbp2, Gys1, Hacd2, Hapstr1, Has2,
Herpud1, Hif1a, Higd1a, Hk2, Hspa5, Igf2, Il13ra1, Il4ra, Il6st, Irx1, Itga7, Jak2, Kctd5, Kdelr2, Kdm4b, Lama4, Lats2, Ldha, Lgalsl, Lifr, Lsm8, Lsp1, Manf, Map1lc3a, Map2k1,
Map4k5, Mthfd2, Mtm1, Mtmr6, Myo1c, Nampt, Necap1, Nectin2, Nek6, Nid1, Nid2, Noct, Nos2, Npepps, Nr1d1, Oat, P3h3, P4ha1, P4ha2, Pard6b, Pde4b, Pdia4, Pdia6, Peds1, Per1,
Pfkfb3, Pgam1, Phldb2, Pi15, Pigt, Pim1, Pkm, Plcg1, Plcxd2, Plekha1, Plekha2, Plk2, Plod1, Plpp5, Porcn, Ppme1, Ppp1r15a, Prdx5, Prl2c2, Prrc1, Pten, Ptgis, Ptx3, Ramp3, Rasl11a,
Rbm39, Repin1, Rgs2, Ripor3, Rora, RP24-560O24.2, Rpn1, Rpn2, Rps29, Rras2, Rrbp1, S1pr1, S1pr3, Sav1, Saxo6, Sbno2, Scarb1, Sdc4, Sec23a, Sec61a1, Sel1l, Serpine1, Serpine2, Serpinh1, Sh3gl1,
Skic3, Slc10a6, Slc25a1, Slc2a1, Slc35a2, Slc35e1, Slc39a14, Slc44a2, Slc7a6, Slc9a1, Snai1, Socs3, Sod2, Sptlc2, Sra1, Stambpl1, Steap1, Stt3a, Surf4, Syngr2, Tbx18, Timp1, Tinagl1, Tmed9, Tmem181a,
Tmem39a, Tmem45a, Tmem97, Tmx2, Tnfrsf1a, Tnfrsf21, Tpi1, Tpm4, Tpx2, Trib3, Trim24, Uap1, Ube2c, Ubfd1, Ugcg, Unc93b1, Usp39, Vldlr, Wtip, Xbp1, Xpnpep2, Yars1, Ybx1, Zfp9

Gene list: Swell1 Gene Deletion Adipocytes GSE86318 1
Study: GSE86318
